Organism: Homo sapiens
Source: ChEA3 benchmark signatures
Content: genes that go up after a single transcription factor is knocked out, knocked down or overexpressed (GEO study)

Genes (281):
PLOD3, BCAP31, VCAN, ITGB1, MLLT11, F3, FTL, GJA1, SERPINE2, PLAUR, ATP13A1, LGALS3BP, DCAF6, PXDN, S100A16, SLC7A5, HSP90B1, CANX, PPIA, ADAM10, GLA, P2RX5, PTTG1IP, GALNT2, LAPTM4A,
IARS1, FUCA2, CTHRC1, ATP2A2, TMSB10, TMBIM6, MLEC, LOX, SLC7A1, P4HB, MT1E, HLA-A, VLDLR, CCL2, TGFBR3, GLG1, SPARC, DPAGT1, PPT1, CCN2, SCD, P3H1, ELOVL5, TGFBI, TM9SF2,
PDIA3, COLGALT1, SDC4, RCN3, HACD2, HLA-F, LBR, PSAT1, RPL41, AMIGO2, FN1, IL13RA2, SEC61A1, COL6A2, ATP1A1, KPNB1, MT-CO1, PRKCSH, EPHB2, SDC1, CLDN11, ANGPTL2, EEF1A1, TNFRSF21, CYP1B1,
SLC43A3, GINM1, PSAP, NT5E, EMP1, CTSL, FBN1, P4HA2, KDELR2, TM4SF1, CPA4, ATP1B1, LCLAT1, PRDX4, RRM2, PTPRO, MSMO1, F2RL1, DHCR24, TUBA1C, VIM, PODXL, TUBA1B, OCIAD2, PLOD2,
ACTN4, CALR, FTH1P5, RTN4, HSPA5, MT-CO2, ALG8, TAP1, NFKBIA, C2CD2, CTSA, CD109, PTDSS1, PPIB, SEMA4B, MT-ND4, CERS2, FSTL1, NFE2L1, ACTN1, EIF4G1, CALU, MT2A, NOTCH2, MYADM,
APP, CCDC47, HYOU1, PHGDH, CDH2, PTPRF, LRRC8D, TIMP2, PKD1P1, EDIL3, NPTN, TMX2, DAD1, LDLR, LRRC17, ERO1A, HLA-G, NFE2L3, ANLN, MGST1, LAMC1, MEST, CAV1, MT1X, ACTB,
GLIPR1, HLA-J, PDIA4, ADGRE5, SLC38A2, UGCG, RPS18, SLC39A14, PLAU, ITGAV, ERLEC1, EEF1A1P9, STT3A, MT1HL1, SERPINE1, COL5A1, LTBP1, DNAJB11, TNFRSF12A, APLP2, ITGA5, ATP1B3, B2M, AXL, MET,
LRP11, S100A2, TMEM245, KDELR1, SLC1A5, LOXL2, CD81, CKAP4, NETO2, COL4A2, IL7R, TMEM248, GOLT1B, EPHA2, MICA, CTSD, TMED9, EXTL2, SNHG1, HEXB, TMX1, TXNDC5, HMGCR, SLC16A1, FADS1,
CD164, SLC35B2, SPCS1, GAPDH, DCBLD2, CCN1, IGFBP7, CTSC, TMEM109, MT-ND3, EPDR1, ARL6IP1, MSN, DDOST, EMP3, SRPX, HLA-B, IGF2R, SERPINH1, MT-ND2, FAT1, ULBP2, RPN2, MYH9, CLPTM1L,
GARS1, TMED10, HLA-C, COL1A1, SPPL2A, COL1A2, TNC, COL6A3, FRMD6, PLOD1, IQGAP1, COL5A2, RPN1, TFPI2, INHBA, LOXL1, TENM2, CTSB, LAMP1, VCL, PTGFRN, CTDNEP1, ZMPSTE24, ICAM1, RCN2,
NOP58, PDIA6, SLC20A1, C3, PABPC3, GANAB, CLSTN1, HACD3, BSG, MMP2, ADAM9, AKAP12, NOMO2, RCN1, CD44, TPM1, SLC38A1, KTN1, SURF4, TFRC, CXCL1, COL6A1, PABPC1, COL4A1, SLC35F2,
CD59, LAPTM4B, CXCL8, PLAT, MT1H, ERP29

Experiment: PCGF2 KD HUMAN GSE7578 CREEDSID GENE 130 UP
